Organism: Homo sapiens
Source: Enrichr library LINCS L1000 Chem Pert
Set type: genes differentially expressed after treatment with a drug or compound
Resource: https://clue.io/

Up-regulated or higher (162):
AAGAB, ABAT, ACKR4, ACTG1, ADCY2, ADH5, ADRA2B, AGAP2, AKAP9, AKR1B1, ALMS1, AMDHD2, ANAPC5, ANGPT2, ANP32A, AP2S1, APEH, APOE, AQP1, ARHGAP28, ARHGAP33, ARHGAP35, ARHGEF3, ARMC1, ARMC6,
ASMT, ASRGL1, ATP1A1, ATP2B1, ATP2B3, ATP5F1D, ATP6V0C, ATXN10, AURKA, AVP, BAHCC1, BCKDK, BCL10, BDH2, BEND5, C2CD5, C5, C6orf47, CA4, CACNG4, CACNG5, CARMIL1, CASP1, CBLL1, CCL25,
CCR1, CCR9, CD244, CD33, CDC14B, CDC40, CDC42EP4, CDH3, CEP72, CEP76, CEP85, CHCHD7, CHMP1B, CHRNA9, CHRNG, CLCNKB, CLDN18, CLDN7, CLEC10A, CNPPD1, CNPY2, COL1A1, COL4A3, COL8A2, CPD,
DCAF10, DLEC1, DNMT3L, DRD2, EDA, EDDM3A, EDRF1, EHD2, EIF1AX, EMC7, EN1, EPHA3, EPN2, EPOR, EZH2, FAM149B1, FBXL12, FBXO24, FFAR2, FGD1, FNDC4, GABRB3, GLO1, GLP2R, GPD2,
GPR22, GREM2, GULP1, GZMA, HBB, HDAC6, HEMK1, HFE, HLF, HNF4A, HNF4G, HOMER2, HS2ST1, HSD17B11, IGF1R, IL22RA1, IRS4, ITGA4, ITGA8, JPT2, JUN, KCNA2, KCTD5, KIAA0753, KIF5C,
KPNB1, MAIP1, MAPKBP1, MNAT1, MPC2, NALF1, NAXD, NOLC1, NOP14-AS1, NOS3, NOTCH1, NPC1, NPEPL1, NPRL3, NQO2, NUDT7, PAX4, PCK2, PHKB, PKP3, PMP22, PRKAG2, RIMS2, RNASEH2A, SH3BP5,
SIRT3, SLC5A6, SNCA, SOS2, SOX11, TCERG1, TRIM13, UBE2C, UBQLN2, UTP14A, ZC3H7B, ZNF83

Down-regulated or lower (63):
- HMG20B (high mobility group 20B)
- RXYLT1 (ribitol xylosyltransferase 1)
- GAS7 (growth arrest specific 7)
- WDTC1 (WD and tetratricopeptide repeats 1)
- LINC01565 (long independently transcribed non-coding RNA 1565)
- HOXA11 (homeobox A11)
- TGM4 (transglutaminase 4)
- ATP8B2 (ATPase phospholipid transporting 8B2)
- HSPH1 (heat shock protein family H (Hsp110) member 1)
- APPBP2 (amyloid beta precursor protein binding protein 2)
- TEAD3 (TEA domain transcription factor 3)
- MELK (maternal embryonic leucine zipper kinase)
- TADA3 (transcriptional adaptor 3)
- SMC4 (structural maintenance of chromosomes 4)
- ECPAS (Ecm29 proteasome adaptor and scaffold)
- CPOX (coproporphyrinogen oxidase)
- EGFR (epidermal growth factor receptor)
- GFPT1 (glutamine--fructose-6-phosphate transaminase 1)
- IL17RC (interleukin 17 receptor C)
- CMA1 (chymase 1)
- OXCT1 (3-oxoacid CoA-transferase 1)
- INVS (inversin)
- CASP3 (caspase 3)
- CD320 (CD320 molecule)
- EED (embryonic ectoderm development)
- ANO1 (anoctamin 1)
- ANO2 (anoctamin 2)
- GTF2E2 (general transcription factor IIE subunit 2)
- RPN1 (ribophorin I)
- MBNL1 (muscleblind like splicing regulator 1)
- COL18A1 (collagen type XVIII alpha 1 chain)
- HTR4 (5-hydroxytryptamine receptor 4)
- AHNAK (AHNAK nucleoprotein)
- STAT3 (signal transducer and activator of transcription 3)
- ADCK2 (aarF domain containing kinase 2)
- ADRA1A (adrenoceptor alpha 1A)
- DCTN5 (dynactin subunit 5)
- KYAT3 (kynurenine aminotransferase 3)
- GALE (UDP-galactose-4-epimerase)
- GAP43 (growth associated protein 43)
- ITGA2B (integrin subunit alpha 2b)
- COG7 (component of oligomeric golgi complex 7)
- PPP1R17 (protein phosphatase 1 regulatory subunit 17)
- NRAS (NRAS proto-oncogene, GTPase)
- ZNF274 (zinc finger protein 274)
- PPWD1 (peptidylprolyl isomerase domain and WD repeat containing 1)
- DNAJB6 (DnaJ heat shock protein family (Hsp40) member B6)
- DPF2 (double PHD fingers 2)
- IL16 (interleukin 16)
- ASGR1 (asialoglycoprotein receptor 1)
- ALOX5 (arachidonate 5-lipoxygenase)
- TUBB6 (tubulin beta 6 class V)
- COPB2 (coat protein complex I subunit beta 2)
- HROB (homologous recombination factor with OB-fold)
- B3GALT1 (beta-1,3-galactosyltransferase 1)
- ATP8B4 (ATPase phospholipid transporting 8B4 (putative))
- ACTL7A (actin like 7A)
- FKBP4 (FKBP prolyl isomerase 4)
- KIAA0319L (KIAA0319 like)
- CDKN1C (cyclin dependent kinase inhibitor 1C)
- CUL9 (cullin 9)
- LAMA3 (laminin subunit alpha 3)
- BRD4 (bromodomain containing 4)

Gene set: CPC006 A549 6H-BRD-K10705233-40.0
